CRACR2B
Homo sapiens, CM4AI KOLF21J CRISPRi Gene Perturbation Atlas, Harmonizome

Up-regulated genes (274):
ABCC11, ACE2, ACTL10, ACVRL1, ADAD2, ADAM19, ADAMTSL1, AIPL1, AKAP6, ALOXE3, AMN, ANGPTL6, ANKRD23, ANXA11, AOC1, APOD, ARR3, ARSH, ASAH2, ASPHD2, ATRNL1, AVPR1B, AXDND1, BHLHE40, BIRC2,
BOLL, C10orf105, C10orf53, C20orf144, C3orf22, C8orf74, CACNA2D1, CACNG3, CARD16, CATSPERD, CCDC175, CCDC187, CCNB3, CCR3, CCR8, CCR9, CCSAP, CD19, CD8B, CDCP2, CEBPA, CER1, CFAP221, CFAP65, CFHR3,
CHD1, CHRND, CIST1, CLEC14A, CLEC19A, CLEC20A, CLEC4A, CLUL1, CPLX4, CSRNP2, CST1, CXCR6, CYP2C8, CYP2E1, DAZAP1, DDTL, DDX47, DEFB135, DHH, DNAAF1, DNAJC22, DNAJC5G, DPF1, DUXB, EPN3,
ERAS, ERMAP, ERN2, FAABTP, FAM153A, FAM178B, FBN2, FECH, FXYD2, GAD1, GATA3, GBP6, GDF10, GDNF, GLIPR1L2, GNG2, GOLGA8R, GPR108, GPX1, GSG1L, GSTM2, GUCY2F, H2BK1, HCN1, HES3,
HLA-DQA1, HRH4, HSPB6, HTR6, IL17B, IL18R1, IL40, JAK1, KASH5, KCNA7, KCNC2, KIF12, KLF1, KLK7, LCN1, LCP2, LEPROT, LGALS4, LOC122539214, LPAR4, LPAR5, LRRC19, LRRC71, LSAMP, MAPK8IP2,
MATN1, MBD3L3, MEIS1, MGAT5, MINDY4B, MLLT6, MLXIPL, MOGAT2, MPP4, MRLN, MROH5, MTMR8, MUSK, MYH15, NALCN, NAPSA, NCAPH, NLRC3, NPIPB9, NUDT18, OMG, OR52A5, ORM2, P2RX3, P2RX6,
PABPC1L2B, PCDHB10, PCDHGB1, PCDHGB2, PDE7B, PDF, PDGFRB, PDGFRL, PDK4, PDZD9, PDZRN4, PF4V1, PGAM4, PIR, PLCH2, PLEKHD1, POLK, POSTN, PPP1R3C, PRAP1, PRB4, PRDM16, PRKD3, PRR22, PSD2,
PTGER4, PTGFR, PTPN20, PTPRH, RAB6A, RAD9B, RAP2B, RDH10, REPIN1, RGPD1, RNASE11, RNF182, ROPN1, ROPN1B, RPP30, RSPH10B, S100Z, SAA2, SAMD10, SAP30BP, SCARA5, SCPPPQ1, SERPINB2, SGCG, SHC2,
SIGLEC11, SIGLECL1, SLC22A14, SLC22A7, SLC2A7, SLC31A2, SLC35D3, SLC35E4, SLC36A2, SLC37A2, SLC51B, SLC67A1, SMIM17, SNX20, SPATA31G1, SPMIP9, SPNS3, SPRY3, ST14, STAMBP, STING1, SULT2A1, SUSD2, SYTL2, TAAR1,
TAF7L, TAF9B, TAS2R3, TAT, TBX15, TCP11X2, TEK, TEX29, TEX52, TF, THAP9, TIGD5, TMEM183A, TMEM213, TMEM255A, TMEM31, TMPO, TMX4, TNFRSF14, TNFSF13, TNNI3K, TREH, TRIM29, TRIM39, TRIM71,
TRPV2, TRPV5, TSPAN16, TSPAN17, TSPAN8, TSSK6, TTC36, TTLL8, TUBB6, UNC5CL, VSIG10L2, VSIG2, VWA3A, WBP1, YPEL2, ZEB2, ZMYND15, ZNF132, ZNF212, ZNF420, ZNF534, ZNF585B, ZNF718, ZNF831
